# BRD-K15849229

Organism: Homo sapiens
Source: Harmonizome dataset LINCS L1000 CMAP Chemical Perturbation Consensus Signatures
Set type: small molecule perturbation
Association: gene-small molecule associations by differential expression of gene following small molecule perturbation
Measurement: gene expression by L1000 assay

Increased expression (8):
CLDN8 CALB1 PLSCR1 SATB2 IGF2BP2 CD2AP SPINT1 KCNJ1

Decreased expression (11):
- DNAJA3 (DnaJ heat shock protein family (Hsp40) member A3)
- PAM16 (presequence translocase associated motor 16)
- ADAP2 (ArfGAP with dual PH domains 2)
- CCDC86 (coiled-coil domain containing 86)
- TGFB3 (transforming growth factor beta 3)
- RPL36AL (ribosomal protein L36a like)
- COQ7 (coenzyme Q7, hydroxylase)
- METRN (meteorin, glial cell differentiation regulator)
- TTC17 (tetratricopeptide repeat domain 17)
- HOXC13 (homeobox C13)
- SYCP1 (synaptonemal complex protein 1)
